Docetaxel (Trihydrate)_RKO
Homo sapiens, Harmonizome dataset Tahoe Therapeutics Tahoe 100M Perturbation Atlas

Docetaxel (Trihydrate) perturbation in RKO cell line (Tahoe Therapeutics)

Set type: drug perturbation
Association: gene-drug perturbation associations by differential expression of gene following drug perturbation
Measurement: gene expression by RNA-seq

Increased expression (100):
- NUP58 (nucleoporin 58)
- UBR5 (ubiquitin protein ligase E3 component n-recognin 5)
- ZNF292 (zinc finger protein 292)
- NCKAP1 (NCK associated protein 1)
- KDM3A (lysine demethylase 3A)
- NAMPT (nicotinamide phosphoribosyltransferase)
- KDM6A (lysine demethylase 6A)
- SPAG9 (sperm associated antigen 9)
- GARS1 (glycyl-tRNA synthetase 1)
- POLR2A (RNA polymerase II subunit A)
- ADAM17 (ADAM metallopeptidase domain 17)
- RPL3 (ribosomal protein L3)
- MDM2 (MDM2 proto-oncogene)
- HIF1A (hypoxia inducible factor 1 subunit alpha)
- BTAF1 (B-TFIID TATA-box binding protein associated factor 1)
- KIF5B (kinesin family member 5B)
- EEF1A1 (eukaryotic translation elongation factor 1 alpha 1)
- CCNL1 (cyclin L1)
- TRA2A (transformer 2 alpha homolog)
- RLF (RLF zinc finger)
- CHD1 (chromodomain helicase DNA binding protein 1)
- TPX2 (TPX2 microtubule nucleation factor)
- CAMTA1 (calmodulin binding transcription activator 1)
- NEK7 (NIMA related kinase 7)
- USP9X (ubiquitin specific peptidase 9 X-linked)
- OGA (O-GlcNAcase)
- ADAM9 (ADAM metallopeptidase domain 9)
- ELF2 (E74 like ETS transcription factor 2)
- KMT2C (lysine methyltransferase 2C)
- KMT2E (lysine methyltransferase 2E (inactive))
- TNFRSF10B (TNF receptor superfamily member 10b)
- RBM33 (RNA binding motif protein 33)
- HELZ (helicase with zinc finger)
- UBXN7 (UBX domain protein 7)
- HDAC3 (histone deacetylase 3)
- FOXJ3 (forkhead box J3)
- PNISR (PNN interacting serine and arginine rich protein)
- NPM1 (nucleophosmin 1)
- DHX15 (DEAH-box helicase 15)
- YTHDC1 (YTH N6-methyladenosine RNA binding protein C1)
- POU2F1 (POU class 2 homeobox 1)
- ZFC3H1 (zinc finger C3H1-type containing)
- ZNF654 (zinc finger protein 654)
- EIF4B (eukaryotic translation initiation factor 4B)
- FXR1 (FMR1 autosomal homolog 1)
- SUCO (SUN domain containing ossification factor)
- RNF145 (ring finger protein 145)
- ERO1A (endoplasmic reticulum oxidoreductase 1 alpha)
- KAT6A (lysine acetyltransferase 6A)
- ZFAND3 (zinc finger AN1-type containing 3)
- CTDSPL2 (CTD small phosphatase like 2)
- CAPZA2 (capping actin protein of muscle Z-line subunit alpha 2)
- TIGAR (TP53 induced glycolysis regulatory phosphatase)
- NUP54 (nucleoporin 54)
- YME1L1 (YME1 like 1 ATPase)
- RAB18 (RAB18, member RAS oncogene family)
- FAR1 (fatty acyl-CoA reductase 1)
- SREK1 (splicing regulatory glutamic acid and lysine rich protein 1)
- SEC63 (SEC63 protein translocation regulator)
- PHIP (PHIP subunit of CUL4-Ring ligase complex)
- USP3 (ubiquitin specific peptidase 3)
- CASC3 (CASC3 exon junction complex subunit)
- EGLN1 (egl-9 family hypoxia inducible factor 1)
- RIOK3 (RIO kinase 3)
- NAA35 (N-alpha-acetyltransferase 35, NatC auxiliary subunit)
- RAB8B (RAB8B, member RAS oncogene family)
- MEF2A (myocyte enhancer factor 2A)
- CTNNB1 (catenin beta 1)
- FOXO3 (forkhead box O3)
- PCBP2 (poly(rC) binding protein 2)
- UBA6 (ubiquitin like modifier activating enzyme 6)
- RYBP (RING1 and YY1 binding protein)
- ATP11B (ATPase phospholipid transporting 11B (putative))
- LCORL (ligand dependent nuclear receptor corepressor like)
- TFG (trafficking from ER to golgi regulator)
- ANLN (anillin, actin binding protein)
- RAD21 (RAD21 cohesin complex component)
- ACTR3 (actin related protein 3)
- SPTBN1 (spectrin beta, non-erythrocytic 1)
- EPB41L2 (erythrocyte membrane protein band 4.1 like 2)
- ABI1 (abl interactor 1)
- IFRD1 (interferon related developmental regulator 1)
- ARHGAP11A (Rho GTPase activating protein 11A)
- CNOT4 (CCR4-NOT transcription complex subunit 4)
- EIF5 (eukaryotic translation initiation factor 5)
- MTF2 (metal response element binding transcription factor 2)
- OSBPL9 (oxysterol binding protein like 9)
- ATP13A3 (ATPase 13A3)
- CKAP5 (cytoskeleton associated protein 5)
- MIER1 (MIER1 transcriptional regulator)
- PUM2 (pumilio RNA binding family member 2)
- EPS8 (EGFR pathway substrate 8, signaling adaptor)
- PSME4 (proteasome activator subunit 4)
- PPP1CB (protein phosphatase 1 catalytic subunit beta)
- ZMYM2 (zinc finger MYM-type containing 2)
- MXD1 (MAX dimerization protein 1)
- MTMR3 (myotubularin related protein 3)
- ZNF451 (zinc finger protein 451)
- REL (REL proto-oncogene, NF-kB subunit)
- SRRM1 (serine and arginine repetitive matrix 1)

Decreased expression (100):
- DLC1 (DLC1 Rho GTPase activating protein)
- MT2A (metallothionein 2A)
- NAV3 (neuron navigator 3)
- ZNF438 (zinc finger protein 438)
- SEMA3A (semaphorin 3A)
- FRMD4A (FERM domain containing 4A)
- FLNB (filamin B)
- ARHGAP22 (Rho GTPase activating protein 22)
- FRMD6 (FERM domain containing 6)
- SMURF2 (SMAD specific E3 ubiquitin protein ligase 2)
- ABL2 (ABL proto-oncogene 2, non-receptor tyrosine kinase)
- PBX3 (PBX homeobox 3)
- IFI16 (interferon gamma inducible protein 16)
- IMMP2L (inner mitochondrial membrane peptidase subunit 2)
- RPS6 (ribosomal protein S6)
- SERPINE1 (serpin family E member 1)
- HMGA2 (high mobility group AT-hook 2)
- LAMB3 (laminin subunit beta 3)
- ACTG1 (actin gamma 1)
- PABPC1 (poly(A) binding protein cytoplasmic 1)
- BNC2 (basonuclin zinc finger protein 2)
- EXT1 (exostosin glycosyltransferase 1)
- HDAC9 (histone deacetylase 9)
- MAPKAP1 (MAPK associated protein 1)
- C2CD2 (C2 calcium dependent domain containing 2)
- TPT1 (tumor protein, translationally-controlled 1)
- RPL35A (ribosomal protein L35a)
- GAPDH (glyceraldehyde-3-phosphate dehydrogenase)
- FTL (ferritin light chain)
- NAV2 (neuron navigator 2)
- ELL2 (elongation factor for RNA polymerase II 2)
- TPM4 (tropomyosin 4)
- LPP (LIM domain containing preferred translocation partner in lipoma)
- RPS8 (ribosomal protein S8)
- MMAB (metabolism of cobalamin associated B)
- RPLP1 (ribosomal protein lateral stalk subunit P1)
- DGKI (diacylglycerol kinase iota)
- ASAP1 (ArfGAP with SH3 domain, ankyrin repeat and PH domain 1)
- SLC38A2 (solute carrier family 38 member 2)
- STC1 (stanniocalcin 1)
- ALCAM (activated leukocyte cell adhesion molecule)
- ANTXR2 (ANTXR cell adhesion molecule 2)
- TTR (transthyretin)
- RPL12 (ribosomal protein L12)
- EIF4G3 (eukaryotic translation initiation factor 4 gamma 3)
- SSR3 (signal sequence receptor subunit 3)
- PHC2 (polyhomeotic homolog 2)
- RPL7A (ribosomal protein L7a)
- NABP1 (nucleic acid binding protein 1)
- SUPT3H (SPT3 homolog, SAGA and STAGA complex component)
- HMGA1 (high mobility group AT-hook 1)
- TMSB10 (thymosin beta 10)
- RAD51B (RAD51 paralog B)
- RPL8 (ribosomal protein L8)
- EFNB2 (ephrin B2)
- STAT1 (signal transducer and activator of transcription 1)
- RPS3 (ribosomal protein S3)
- ERC1 (ELKS/RAB6-interacting/CAST family member 1)
- RPLP0 (ribosomal protein lateral stalk subunit P0)
- ASPH (aspartate beta-hydroxylase)
- ADAMTS6 (ADAM metallopeptidase with thrombospondin type 1 motif 6)
- CALD1 (caldesmon 1)
- RPL37A (ribosomal protein L37a)
- FHIT (fragile histidine triad diadenosine triphosphatase)
- TM4SF1 (transmembrane 4 L six family member 1)
- RBPJ (recombination signal binding protein for immunoglobulin kappa J region)
- DDAH1 (dimethylarginine dimethylaminohydrolase 1)
- MTAP (methylthioadenosine phosphorylase)
- IQCJ-SCHIP1 (IQCJ-SCHIP1 readthrough)
- LDHA (lactate dehydrogenase A)
- RPS19 (ribosomal protein S19)
- RPL26 (ribosomal protein L26)
- SMYD3 (SET and MYND domain containing 3)
- RPL30 (ribosomal protein L30)
- SP100 (SP100 nuclear body protein)
- ENO1 (enolase 1)
- ZEB1 (zinc finger E-box binding homeobox 1)
- HSPD1 (heat shock protein family D (Hsp60) member 1)
- RPL9 (ribosomal protein L9)
- RPL7 (ribosomal protein L7)
- NAP1L1 (nucleosome assembly protein 1 like 1)
- ANKIB1 (ankyrin repeat and IBR domain containing 1)
- PGK1 (phosphoglycerate kinase 1)
- KRR1 (KRR1 small subunit processome component)
- KPNB1 (karyopherin subunit beta 1)
- ZBTB20 (zinc finger and BTB domain containing 20)
- RPS12 (ribosomal protein S12)
- HSP90B1 (heat shock protein 90 beta family member 1)
- RAB7A (RAB7A, member RAS oncogene family)
- RRBP1 (ribosome binding protein 1)
- JMJD1C (jumonji domain containing 1C)
- AGO2 (argonaute RISC catalytic component 2)
- ARHGEF28 (Rho guanine nucleotide exchange factor 28)
- PRRC2B (proline rich coiled-coil 2B)
- SIPA1L1 (signal induced proliferation associated 1 like 1)
- RPS29 (ribosomal protein S29)
- RPS24 (ribosomal protein S24)
- ZSWIM6 (zinc finger SWIM-type containing 6)
- MACF1 (microtubule actin crosslinking factor 1)
- FEZ2 (fasciculation and elongation protein zeta 2)
